Gene list: CDK7 knockdown 96h PC3
Species: Homo sapiens
Database: Enrichr library L1000 Kinase and GPCR Perturbations
Set type: genes differentially expressed after knockdown, knockout, mutation or overexpression of the named gene
Resource: https://clue.io/

Up-regulated or higher (300):
GCNT4, PYHIN1, HES2, TEX11, CCDC144A, C14ORF56, PCDHGA11, EXTL1, RASSF7, CYP2U1, RAB9BP1, OR3A3, KNL1, DCAF17, PIK3CG, USP53, SPO11, RARS2, KRT33A, RNF17, SLC6A20, LOC100287483, RPS14, CCKAR, GNRHR,
GCC1, UBE4A, HECW1, LTK, LINC00588, GUCA2B, FBXO22, FOXN1, FLJ20712, S1PR5, GCM2, ZNF355P, WRNIP1, OR3A1, SCAND2P, NPHP1, RPL7, IMPG1, ANP32CP, NFATC1, HR44, L3MBTL1, KLRC4, TEX12, KLF12,
BTRC, KRT33B, PAPOLB, SLC25A30, CFAP68, MSTN, PTTG2, RAPSN, LOC100505960, INPP4A, MAPK4, ST3GAL4, IL4R, ANGEL1, HHLA2, AP4E1, PTPRJ, TPT1, EZH1, ZFR2, NPAP1, KRTAP2-4, CYLC2, TAPT1, CDH9,
NIPAL3, H2AC15, FLJ11710, KRTAP9-9, RPL22, CHRNE, OTUD4, SEMA7A, CCDC121, RFPL1, OR7A10, AANAT, CPEB3, IL5RA, FBXO4, ZNF276, PEX26, USP2, NPFFR1, LPAL2, CYSLTR1, SIRT6, CHST5, AGRP, ZNF154,
IKZF2, IFNA7, ZNF80, FMO6P, PDE12, ZBTB7A, TTTY15, VENTXP1, HIF1AN, CHRNB4, OR7E87P, OR1E1, CYP2R1, CLN8, C2orf42, ZCCHC4, MYOG, THRB, SNX13, ACTG1, HMGXB3, ENTREP2, LINC00837, ATXN3L, OR7C1,
TAF6L, TAAR2, NSUN7, OR6A2, TTTY2, SLCO1A2, HTR1D, CLCN5, OR2F2, FAM135A, GABRQ, LAMA1, GRM5, CETN1, MYCNOS, TNR, PRO2012, ZNF471, IL2, PRPS1L1, ADCY10, BTNL2, PCSK7, TLL2, INSL5,
TRIM15, AVP, AGBL3, ZNF3, GTPBP10, DRD3, PIN1P1, NOX3, OR11A1, SSTR3, ADAM7, KRTAP1-3, HCN4, ZNF81, NIPSNAP3B, TREX2, SMPD1, TIGD6, RBMXL2, KIR2DS4, TAS2R13, DOCK5, ZNF407, SLC8A1, TPT1P8,
PPEF2, SLC4A10, MAML3, ZNF205-AS1, PTGDR, PPBPP2, LDHAL6B, WNT6, ACOX1, DIAPH2-AS1, EDRF1, PNLIPRP2, POFUT2, DNM2, DNAJC28, ZNF674, PSORS1C1, SCN11A, ATG2A, OR10H3, ULK4, KLRD1, USP29, ZNF225, RALGAPB,
SKIC2, FAM153A, RPS28, CYLC1, PURG, ANKMY1, FAM186A, ZNF214, LZTS1, CD28, RPS3A, ADRA1A, LOC100127886, CCDC186, PMCHL1, THPO, LOC389906, ZNF41, GGTLC2, MYO3A, ZNF780B, TSBP1, CAMKV, SLC38A7, GCKR,
AKIRIN2-AS1, OR1F1, LCOR, SCAND1, PCDHGB5, BMP3, KRTAP4-7, ADGRV1, IL3, UTY, ZBTB5, GBF1, GARNL3, ATG4B, MGC13053, ARSA, SIRT3, NMBR, SQSTM1, BRS3, SP2, OR10H2, KREMEN2, ZNF695, TRPV5,
MTRF1L, KCNMB3, ZNF157, CDC14A, NEU3, FAM204A, DKFZP434C153, OR2J2, MFAP3L, KIR2DL1, CHRNB3, CD40LG, EXOC6B, CD160, SLC66A3, EIF3F, TBL1Y, HCRTR1, PLSCR2, IFNA2, PRDM5, ZNF287, FAM13C, GNAT2, SCN7A,
QSER1, LINC01565, XPNPEP1, NDUFAF5, SLC39A9, MAP2K7, RPS16, MROH9, H2BC17, APOL5, EDA, MGC4859, ICAM5, FASLG, H2BC13, WDTC1, LRTM1, ZNF549, EYA3, HNRNPA3P1, CNTN5, CCDC68, LINC00474, UBC, IFNW1

Down-regulated or lower (300):
CABP2, PDGFB, ARHGEF15, SMIM8, POU3F1, NEUROD6, GCK, GTF2A1, CHRNA5, SLC5A7, RAB3GAP2, AVPR1B, SNX3, EMILIN2, GPRASP3, CRACDL, LCAT, MTNR1A, TIMELESS, GNB5, AVPR2, ARMCX4, WNT8B, ARHGAP28, LOC100294145,
AIRE, LOC100288594, MTFR1, PFKFB4, ARMC9, MAP2K5, TSSK2, RNF2, PNMA3, E2F1, MGAT3, SPATA31F2P, MORC1, RFC5, DUSP4, SIRT5, MBOAT7, CSNK1E, SLC25A17, FSHR, TRIM48, MC3R, PTMS, NPHP4, PDX1,
LILRA3, CNGB3, FCGR2C, ZP2, RAB40AL, F2RL3, HFE, CHD9, PRKG2, FKBP3, OTUD7B, CYP7B1, CRHR1, TCTN1, PRMT8, GLRA2, COMMD4, ELP6, PAQR4, PEAK1, SMAD4, NGB, GNRH2, UTS2, CACNA1A,
ZNF221, MAPK11, SCN2B, GDF9, PPP1R2C, SLC5A5, ENTPD2, LLGL1, CYP2A7P1, SHISAL1, PRR34, ANKRD53, PPP1R12A, PRKN, ATP5MC2, PAX7, MTCL2, TREH, ZNF821, PLK4, PCMT1, CAMK2B, LILRP2, LOC100287590, HDAC2,
PPP5C, KCNA2, SLC22A14, MYO15A, TRMT9B, MINAR1, ELOA2, PPP2R2D, PCDHA9, OR2H2, SRPK3, EEF2KMT, AURKC, FOXL1, THNSL1, IMPG2, TRPC7, CDH8, ITIH4, KIAA0586, CNGB1, SLC5A2, SLC6A11, ZNF34, KRT19,
SLCO5A1, TEX13A, RBBP9, HOXA6, NOVA2, FBXW10B, ABCC8, PDCL, SSX5, RPL35A, UCP3, LBX1, PHYHIP, PCLAF, ERCC4, LOC145678, H1-1, EPHA5, RIF1, TERT, PAX3, NTF3, PBOV1, TAS2R14, BRCA2,
RHO, GRM1, CEP162, TNKS, TRPM1, BMP8A, MTNAP1, YWHAH-AS1, EFR3B, HPCAL4, TFDP3, LRRC41, KCNK13, ZC3H7B, GNAI3, FAM120C, AKAP7, PARP2, KLK15, PKD1, RSPH6A, PKNOX1, BRSK2, TTLL5, CDK2,
NRIP2, CEP164, PCDHA2, RFX2, PILRA, NOL12, LFNG, CROCC, MR1, CBLN1, SSTR5, NDUFB2, FLT1, UBE2A, PIMREG, TRADD, TBX10, EPM2A, PLA2G3, HLA-DOA, SLC22A7, JAK3, RAB2A, HSF2, ZNF614,
BTBD7, SCNN1D, FGF23, MIIP, ZNF384, RIC8B, ANGPT4, CACNA1G, FOXE3, DGKI, LAP3, MYEF2, CPAP, TUBB7P, NRG2, CRH, OR10H1, ADRA1D, LOC100506571, PLAC4, C2CD5, POU6F2, CDK3, SYN3, GPR4,
TDRKH, TECTA, SCN8A, IDI2-AS1, B9D1, TUBA1B, SLC8A2, ATP2B3, RAB3IL1, MED25, SNTB2, SPACA1, CRYGC, GFRA2, ZNF236, SS18, LOC100131510, ARR3, SYP, ERC2-IT1, RAB8A, HOXD9, MIP, TMEM51, CCHCR1,
DPF3, GBX2, ADAMTS13, SHANK1, ZNF839, RFXAP, FEM1B, NUP54, MBTPS2, IAPP, SLC12A4, LAMB4, TMEM120B, GRIA4, DTX3, GRIN2C, TEX41, RPL3, HOXC8, PHTF1, RGS6, SPAG11A, PEX3, MAP3K12, FRS3,
TUB, DAB1, CROCCP3, DGCR6L, BCL2L10, LTC4S, ADH5, TRPC2, DCLK2, L2HGDH, CDADC1, KCNAB3, PAK5, LOC100507164, REG1CP, DLGAP1, RAN, IGHG1, KCNH1, ATG5, TEX13B, CADM3, HROB, CLCN1, HCRTR2
